Organism: Homo sapiens
Source: Harmonizome dataset LINCS L1000 CMAP CRISPR Knockout Consensus Signatures
Set type: gene perturbation
Association: gene-gene associations by differential expression of gene A following perturbation of gene B
Measurement: gene expression by L1000 assay

Increased expression (250):
DNAJA3, SSBP2, ADH1B, ARHGAP29, IFI6, TFPI2, CRYAB, STXBP2, THBS1, GPX3, GNG11, KRT19, DCN, GATM, IFI44L, CLU, ADIRF, ENPP4, ANXA1, FIS1, TXLNA, KCNS3, CXCL12, TFPI, ARMCX1,
IFIT1, WASHC4, HBD, PDGFC, BEX4, EIF5A, HBB, TIMP3, SPINK1, PDGFRA, VAMP8, AKAP12, PRKACB, WSB1, RRAGD, IL13RA2, CKS2, FHL1, HSPA1A, DUSP5, EIF5, ADGRG6, ADO, ACKR3, LGALS13,
CORO1C, SNCA, GUCY1A1, CLEC2B, ITGB3, CD69, TCEAL9, CITED2, BTF3P11, RSAD2, MFAP5, ISG15, SERPINA5, HSPA2, BMP4, GBE1, PPP1R3C, CA2, CDC20, CD52, S100A9, AHR, NMRK1, ADH5, RNASE1,
TSPAN13, PCLAF, ABCA8, PLN, GLS, RCAN1, PLXNC1, DYNLL1, GPNMB, RECK, SNHG32, C4BPA, SCG5, NEAT1, PTGIS, BEX1, KANK1, DKK3, GUSBP3, FAM13B, METRN, TMEM47, TEX10, TRAM1, EXOSC4,
JCHAIN, TMEM45A, AXL, ALB, IL7R, IFI27, NAV3, HSPB8, PLS3, PECR, HPGD, ITGA4, RAD23B, NT5E, GUCY1B1, FEZ1, GLDC, MCL1, COBLL1, LPAR1, SRPX, PXDC1, F2R, BBX, ECM2,
ZEB2, KAT2B, SERPINB2, DOCK4, DACH1, PPIF, PLA1A, GBA1LP, PLEKHF2, PDCD10, PRKAR2B, GADD45A, NIBAN1, ESR1, CDC42EP3, AMOTL2, TM4SF4, EGR1, MBL2, BAG2, STOM, MT1E, LEPROT, HDAC9, COMMD8,
H2AC6, TMEM140, SPINK2, FST, RHOD, VNN1, TRIM38, COL4A5, PTP4A1, HSD17B2, HTR2B, MAOB, CLC, EVI2A, BICC1, CAST, CXCL14, TNFSF4, GCA, TXNDC9, SPON2, DSE, GNAI1, IRF7, MAF,
MAL, UCHL1, SYT1, DCK, ABCA1, IFI16, ZBTB20, CLEC3B, SIKE1, UGCG, CASP2, CREB5, MT1F, FRZB, EMP1, NPY1R, STMN2, TPD52L1, MX1, CD300A, TEX30, CAPZA2, MOXD1, SYNE1, POLR2D,
FERMT2, CRBN, ERAP1, MYBL1, WDR91, FZD6, APOA1, H2BC5, RIPOR2, THBS2, AP1S2, ADA, ZEB1, AP1S1, CHRDL1, IGF2BP3, BEX3, FAM216A, DHDDS, MAPK1IP1L, MAFF, S100A8, ALDOB, HPGDS, UROD,
RAB8B, TNIK, NUP58, ZHX2, SORT1, STX3, TAGLN2, GPC4, GSDME, ZNF281, NR3C1, MS4A4A, CD48, ZNF117, GPX1, GREM1, SP110, CLGN, SLC38A1, GPER1, ITIH3, ATF3, ZFPM2, AMBP, HSBP1

Decreased expression (249):
HMGCS1 RPS4Y1 WDR7 MMP12 LRP4 TFF1 MBOAT7 PLK1 HS2ST1 COL3A1 NELL2 GPX2 IGFBP4 HSPB1 LTF INHBB COL1A2 KRT14 KRT17 CHKB SRD5A1 VEGFA RAB15 NKX3-1 ACAA2
SLC7A11 GSTP1 GPD1L SIRT3 POSTN CX3CL1 KLK11 PCP4 XPO7 MSMB PRKACA TFF3 COL6A3 NUDT9 TCTA CEACAM1 TTC3 MXRA7 COL15A1 LASP1 NEFH HAT1 POLR2I PODXL DHCR24
STC1 SCD SMCO4 ANO1 CHST2 AQP3 GSTA4 PLXNA1 IGFBP5 H1-10 GNA11 CEACAM5 PTGS2 DLG5 DLK1 FASN SLC26A4 CSTB MUC16 UCP2 COL9A3 SERPINB4 KBTBD11 B4GALT5 MPPED2
CADM1 MAGEA3 UCKL1 GYS1 NDRG3 CAPNS1 RRBP1 HYOU1 SLC22A4 PIP ARG2 CFDP1 GSTA1 CSGALNACT1 CPNE1 SERPINB5 KIF11 RUNX3 SORD DHCR7 SOBP YTHDF1 MRC2 R3HDM2 CAPG
FBXO21 HERPUD1 PIK3C2B PAN2 S100A10 SATB2 PRKCA SERPINB3 SLC38A10 AKT1 TECR CS RUSC1 ACTC1 KLK3 LIG1 TBC1D1 TUBB4B GSTM2 MLEC PRPSAP1 PIP5K1B EPHB2 SLC12A7 MAGEA12
ACP3 PLAGL2 ACD TPI1 CAPN6 RABEP2 MUC5B IFT57 SPARCL1 NEFM R3HDM1 CDC42EP4 KLK2 CP SLC23A2 SLC6A8 STEAP1 KRT15 LMNB2 TGM2 IL32 POR AURKB H2AX SNX7
CALB1 ELAPOR1 PRPF31 ODAM CHST1 KCNN4 PGD TRIM29 NBL1 UBE2E3 BCL3 MCCC2 LYZ SELE NRXN2 IQCE STATH KIF3B CYP1B1 TEAD4 SLC47A1 NEBL MYBL2 CNOT3 PMEPA1
PYCARD CTSB FGFBP1 ANXA6 EPB41L1 OLFML2B LPCAT1 COL1A1 KLF5 TBCD SETBP1 NFATC3 GDE1 MSMO1 PCCA RARRES1 CLCA2 PLXND1 ALDH3A1 EPHB4 CLEC11A TXNL4A CBX1 COL5A1 ZNF532
BPIFA1 PENK PTPRE CXCL9 FKBP9 COL6A1 CDC42BPB TAPBP PAEP TUBB3 OLA1 WWC3 LSS RXRA GLB1L2 LGR5 MARCKSL1 CRYBG1 CH25H SAE1 CD93 ACACA RHOA COL6A2 CLASRP
PRMT1 PLPP2 GPI RALB STRN4 FABP7 GSTT1 TIMELESS FTO RBM38 SCNN1A ACADVL SMARCC2 SLC25A6 SPAG1 SLC16A5 ITM2C STEAP3 FERMT1 HLA-F FZD2 OLFM1 MAP2K6 KMT2A

Set: GULP1
GULP, engulfment adaptor PTB domain containing 1. The protein encoded by this gene is an adapter protein necessary for the engulfment of apoptotic cells by phagocytes. Several transcript variants, some protein coding and some thought not to be protein coding, have been found for this gene. [provided by RefSeq, Nov 2011] (NCBI Entrez Gene Database, 51454)
Link: https://ncbi.nlm.nih.gov/gene/51454
